# CPC019 PC3 6H-BRD-K98824517-10.0

Organism: Homo sapiens
Source: Enrichr library LINCS L1000 Chem Pert
Set type: genes differentially expressed after treatment with a drug or compound
Resource: https://clue.io/

Up-regulated or higher (84):
ADAMTS7, ADH5, ADRA2A, AFF1, AGO2, AK2, AKR1B1, AP2S1, APOE, ARHGAP19, ARID5B, ARIH1, ATP1A1, ATP5F1D, ATXN10, ATXN2L, BRD3OS, BTF3P11, C11orf71, CACNA1I, CACNG4, CACNG5, CALU, CCDC25, CCDC59,
CCND2, CCR9, CD244, CD33, CEP72, CLDN7, CLN8, COPZ2, DCAF11, DDB1, EPOR, ERG, ESR1, GABRB3, GNL3L, GPR107, GPR22, GTF2H2B, HDGFL3, HLF, HLTF, HNF4G, HNRNPAB, HOMER2, IL16,
LAMA1, LAMB4, LAP3, LDB1, LGR4, LOXL3, MAPKBP1, MTMR8, NPHP1, NPHP4, NPTN, OPRM1, PAGR1, PAX8, PHKB, PRCP, PTK2B, PTPN21, PTPRF, RAB3GAP1, RAD50, RAD51C, RREB1, SLC26A1, SMC1A,
SMNDC1, SYK, TAF1A, TBC1D1, TM4SF1, TMT1A, TSKU, UBE2C, UBQLN2

Down-regulated or lower (32):
- RUVBL1 (RuvB like AAA ATPase 1)
- ARL3 (ARF like GTPase 3)
- CALD1 (caldesmon 1)
- ITIH4 (inter-alpha-trypsin inhibitor heavy chain 4)
- DDX3X (DEAD-box helicase 3 X-linked)
- BNIP3L (BCL2 interacting protein 3 like)
- GABRR2 (gamma-aminobutyric acid type A receptor subunit rho2)
- MAPKAPK2 (MAPK activated protein kinase 2)
- AKIRIN2-AS1
- CHN2 (chimerin 2)
- DCAF16 (DDB1 and CUL4 associated factor 16)
- HSP90AA1 (heat shock protein 90 alpha family class A member 1)
- SLC38A6 (solute carrier family 38 member 6)
- RFC2 (replication factor C subunit 2)
- PODXL (podocalyxin like)
- EIF3H (eukaryotic translation initiation factor 3 subunit H)
- STAT5B (signal transducer and activator of transcription 5B)
- DCAF7 (DDB1 and CUL4 associated factor 7)
- DENND3 (DENN domain containing 3)
- DNMBP (dynamin binding protein)
- EPHB1 (EPH receptor B1)
- XPO7 (exportin 7)
- CYLD (CYLD lysine 63 deubiquitinase)
- DHRS2 (dehydrogenase/reductase 2)
- ANAPC5 (anaphase promoting complex subunit 5)
- BHLHE40 (basic helix-loop-helix family member e40)
- HRH3 (histamine receptor H3)
- AKR1A1 (aldo-keto reductase family 1 member A1)
- HDLBP (high density lipoprotein binding protein)
- HSD17B12 (hydroxysteroid 17-beta dehydrogenase 12)
- CCN2 (cellular communication network factor 2)
- MELK (maternal embryonic leucine zipper kinase)
